CPC006 AGS 6H-16-hydroxytriptolide-0.08
Homo sapiens, Enrichr library LINCS L1000 Chem Pert

Set type: genes differentially expressed after treatment with a drug or compound
Resource: https://clue.io/

Up-regulated or higher (91):
- ACAA2 (acetyl-CoA acyltransferase 2)
- ACSBG1 (acyl-CoA synthetase bubblegum family member 1)
- ADCK2 (aarF domain containing kinase 2)
- ALG12 (ALG12 alpha-1,6-mannosyltransferase)
- ALPK1 (alpha kinase 1)
- APBA3 (amyloid beta precursor protein binding family A member 3)
- APOBEC3A (apolipoprotein B mRNA editing enzyme catalytic subunit 3A)
- ATP8B2 (ATPase phospholipid transporting 8B2)
- ATXN2L (ataxin 2 like)
- BAX (BCL2 associated X, apoptosis regulator)
- BBIP1 (BBSome interacting protein 1)
- BCAR3 (BCAR3 adaptor protein, NSP family member)
- BMERB1 (bMERB domain containing 1)
- BTD (biotinidase)
- C2 (complement C2)
- C2CD2L (C2CD2 like)
- C2orf68 (chromosome 2 open reading frame 68)
- C2orf72 (chromosome 2 open reading frame 72)
- CAB39 (calcium binding protein 39)
- CARD8 (caspase recruitment domain family member 8)
- CASQ2 (calsequestrin 2)
- CCL4 (C-C motif chemokine ligand 4)
- CCNB1 (cyclin B1)
- CILP (cartilage intermediate layer protein)
- CLCN4 (Cl-/H+ antiporter 4)
- COL4A3 (collagen type IV alpha 3 chain)
- COMMD8 (COMM domain containing 8)
- CTDSP2 (CTD small phosphatase 2)
- DICER1 (dicer 1, ribonuclease III)
- DMAC2 (distal membrane arm assembly component 2)
- DSTNP2 (DSTN pseudogene 2)
- DTX2 (deltex E3 ubiquitin ligase 2)
- DUSP7 (dual specificity phosphatase 7)
- E2F1 (E2F transcription factor 1)
- EEA1 (early endosome antigen 1)
- EFR3B (EFR3 homolog B)
- ENTPD4 (ectonucleoside triphosphate diphosphohydrolase 4)
- F7 (coagulation factor VII)
- FAM182B (family with sequence similarity 182 member B)
- FOLH1 (folate hydrolase 1)
- FRZB (frizzled related protein)
- GATD3 (glutamine amidotransferase class 1 domain containing 3)
- GUCY1B1 (guanylate cyclase 1 soluble subunit beta 1)
- GUCY1B2 (guanylate cyclase 1 soluble subunit beta 2 (pseudogene))
- GUSBP11 (GUSB pseudogene 11)
- HNRNPA3 (heterogeneous nuclear ribonucleoprotein A3)
- HOOK2 (hook microtubule tethering protein 2)
- HUNK (hormonally up-regulated Neu-associated kinase)
- HUS1 (HUS1 checkpoint clamp component)
- IDE (insulin degrading enzyme)
- IGFALS (insulin like growth factor binding protein acid labile subunit)
- IL12A (interleukin 12A)
- IL22RA1 (interleukin 22 receptor subunit alpha 1)
- INO80B (INO80 complex subunit B)
- ITGB4 (integrin subunit beta 4)
- ITIH4 (inter-alpha-trypsin inhibitor heavy chain 4)
- JMJD7 (jumonji domain containing 7)
- JUN (Jun proto-oncogene, AP-1 transcription factor subunit)
- LEPROTL1 (leptin receptor overlapping transcript like 1)
- LHCGR (luteinizing hormone/choriogonadotropin receptor)
- LOC100170939
- MYC (MYC proto-oncogene, bHLH transcription factor)
- NOX1 (NADPH oxidase 1)
- NPHP1 (nephrocystin 1)
- NPHP4 (nephrocystin 4)
- NR0B1 (nuclear receptor subfamily 0 group B member 1)
- NR0B2 (nuclear receptor subfamily 0 group B member 2)
- NSDHL (NAD(P) dependent 3-beta-hydroxysteroid dehydrogenase NSDHL)
- OCM2 (oncomodulin 2)
- OSBPL7 (oxysterol binding protein like 7)
- PPFIBP2 (PPFIB scaffold protein 2)
- PPIA (peptidylprolyl isomerase A)
- PRKCI (protein kinase C iota)
- PTMA (prothymosin alpha)
- PTPN21 (protein tyrosine phosphatase non-receptor type 21)
- PTPN22 (protein tyrosine phosphatase non-receptor type 22)
- RAB11FIP2 (RAB11 family interacting protein 2)
- RTN3 (reticulon 3)
- SHB (SH2 domain containing adaptor protein B)
- TCF12 (transcription factor 12)
- TCTA (T cell leukemia translocation altered)
- TCTN3 (tectonic family member 3)
- TFPI (tissue factor pathway inhibitor)
- TM9SF1 (transmembrane 9 superfamily member 1)
- TMEM132A (transmembrane protein 132A)
- ZNF132 (zinc finger protein 132)
- ZNF395 (zinc finger protein 395)
- ZNF821 (zinc finger protein 821)
- ZNF839 (zinc finger protein 839)
- ZNF84 (zinc finger protein 84)
- ZNRF4 (zinc and ring finger 4)

Down-regulated or lower (138):
- ATP2B1 (ATPase plasma membrane Ca2+ transporting 1)
- ASMT (acetylserotonin O-methyltransferase)
- PSMD2 (proteasome 26S subunit ubiquitin receptor, non-ATPase 2)
- SNAPC3 (small nuclear RNA activating complex polypeptide 3)
- CTF1 (cardiotrophin 1)
- SLC22A5 (solute carrier family 22 member 5)
- DTNA (dystrobrevin alpha)
- CYP3A43 (cytochrome P450 family 3 subfamily A member 43)
- PPP1R14B (protein phosphatase 1 regulatory inhibitor subunit 14B)
- RFX1 (regulatory factor X1)
- CAV1 (caveolin 1)
- NALF2 (NALCN channel auxiliary factor 2)
- PLP1 (proteolipid protein 1)
- NRG1 (neuregulin 1)
- ARHGAP35 (Rho GTPase activating protein 35)
- RAE1 (ribonucleic acid export 1)
- ERC2 (ELKS/RAB6-interacting/CAST family member 2)
- SLC29A1 (solute carrier family 29 member 1 (Augustine blood group))
- SRC (SRC proto-oncogene, non-receptor tyrosine kinase)
- ARID3B (AT-rich interaction domain 3B)
- ACAA1 (acetyl-CoA acyltransferase 1)
- CIB2 (calcium and integrin binding family member 2)
- ICAM1 (intercellular adhesion molecule 1)
- NQO2 (N-ribosyldihydronicotinamide:quinone dehydrogenase 2)
- ANKRD12 (ankyrin repeat domain 12)
- ATP2C1 (ATPase secretory pathway Ca2+ transporting 1)
- SPAG7 (sperm associated antigen 7)
- SOD2 (superoxide dismutase 2)
- BMP2K (BMP2 inducible kinase)
- ARL4D (ARF like GTPase 4D)
- TMEM230 (transmembrane protein 230)
- CCHCR1 (coiled-coil alpha-helical rod protein 1)
- ART1 (ADP-ribosyltransferase 1)
- DLGAP1 (DLG associated protein 1)
- PLSCR2 (phospholipid scramblase 2)
- IL13RA1 (interleukin 13 receptor subunit alpha 1)
- DCAF8 (DDB1 and CUL4 associated factor 8)
- RGS5 (regulator of G protein signaling 5)
- ACO2 (aconitase 2)
- FKBP4 (FKBP prolyl isomerase 4)
- SMNDC1 (survival motor neuron domain containing 1)
- MNAT1 (MNAT1 component of CDK activating kinase)
- POP5 (POP5 ribonuclease P/MRP subunit)
- EDEM3 (ER degradation enhancing alpha-mannosidase like protein 3)
- LAP3 (leucine aminopeptidase 3)
- DAXX (death domain associated protein)
- HLA-DRA (major histocompatibility complex, class II, DR alpha)
- ANPEP (alanyl aminopeptidase, membrane)
- BEND5 (BEN domain containing 5)
- IFNA2 (interferon alpha 2)
- HMGA2 (high mobility group AT-hook 2)
- PLS3 (plastin 3)
- PLEKHH3 (pleckstrin homology, MyTH4 and FERM domain containing H3)
- CACNB1 (calcium voltage-gated channel auxiliary subunit beta 1)
- ATP2B3 (ATPase plasma membrane Ca2+ transporting 3)
- L1TD1 (LINE1 type transposase domain containing 1)
- RNASEH2A (ribonuclease H2 subunit A)
- L1CAM (L1 cell adhesion molecule)
- HACL2 (2-hydroxyacyl-CoA lyase 2)
- TMEM97 (transmembrane protein 97)
- CYLD (CYLD lysine 63 deubiquitinase)
- DHRS2 (dehydrogenase/reductase 2)
- PTK2B (protein tyrosine kinase 2 beta)
- CCL19 (C-C motif chemokine ligand 19)
- ARID5B (AT-rich interaction domain 5B)
- SIKE1 (suppressor of IKBKE 1)
- CALM1 (calmodulin 1)
- CIAO3 (cytosolic iron-sulfur assembly component 3)
- DNAH17 (dynein axonemal heavy chain 17)
- SERPINB13 (serpin family B member 13)
- ABCA1 (ATP binding cassette subfamily A member 1)
- ASAH1 (N-acylsphingosine amidohydrolase 1)
- SLC25A1 (solute carrier family 25 member 1)
- RIMS2 (regulating synaptic membrane exocytosis 2)
- ASIC2 (acid sensing ion channel subunit 2)
- SQLE (squalene epoxidase)
- PLXDC1 (plexin domain containing 1)
- DCLK2 (doublecortin like kinase 2)
- ZNF586 (zinc finger protein 586)
- LSM14A (LSM14A mRNA processing body assembly factor)
- CALU (calumenin)
- PRDX6 (peroxiredoxin 6)
- GOSR1 (golgi SNAP receptor complex member 1)
- PODXL (podocalyxin like)
- CACNA1I (calcium voltage-gated channel subunit alpha1 I)
- CCND3 (cyclin D3)
- CREB1 (cAMP responsive element binding protein 1)
- ARHGAP25 (Rho GTPase activating protein 25)
- CACYBP (calcyclin binding protein)
- LIPA (lipase A, lysosomal acid type)
- SLC3A2 (solute carrier family 3 member 2)
- SLC30A10 (solute carrier family 30 member 10)
- YWHAE (tyrosine 3-monooxygenase/tryptophan 5-monooxygenase activation protein epsilon)
- PRX (periaxin)
- EYA2 (EYA transcriptional coactivator and phosphatase 2)
- RPL18 (ribosomal protein L18)
- ARHGEF6 (Rac/Cdc42 guanine nucleotide exchange factor 6)
- SPPL2B (signal peptide peptidase like 2B)
- RFPL2 (ret finger protein like 2)
- GNA11 (G protein subunit alpha 11)
- ACAP1 (ArfGAP with coiled-coil, ankyrin repeat and PH domains 1)
- BHLHE40 (basic helix-loop-helix family member e40)
- STAT1 (signal transducer and activator of transcription 1)
- GABRA4 (gamma-aminobutyric acid type A receptor subunit alpha4)
- AP3S2 (adaptor related protein complex 3 subunit sigma 2)
- RPL31 (ribosomal protein L31)
- APOE (apolipoprotein E)
- ANGPTL2 (angiopoietin like 2)
- SOX11 (SRY-box transcription factor 11)
- PLSCR4 (phospholipid scramblase 4)
- PLVAP (plasmalemma vesicle associated protein)
- DMP1 (dentin matrix acidic phosphoprotein 1)
- CD81 (CD81 molecule)
- CLK4 (CDC like kinase 4)
- CRYZ (crystallin zeta)
- GTF3A (general transcription factor IIIA)
- SERPINB3 (serpin family B member 3)
- KLHL21 (kelch like family member 21)
- SPINK2 (serine peptidase inhibitor Kazal type 2)
- HAVCR1 (hepatitis A virus cellular receptor 1)
- SLC22A1 (solute carrier family 22 member 1)
- AMACR (alpha-methylacyl-CoA racemase)
- SRPK3 (SRSF protein kinase 3)
- PLOD2 (procollagen-lysine,2-oxoglutarate 5-dioxygenase 2)
- SPN (sialophorin)
- PLXNB1 (plexin B1)
- STAT5B (signal transducer and activator of transcription 5B)
- PLXNA1 (plexin A1)
- FCER1G (Fc epsilon receptor Ig)
- SRGN (serglycin)
- SLC38A6 (solute carrier family 38 member 6)
- FMO2 (flavin containing dimethylaniline monoxygenase 2)
- GNAS (GNAS complex locus)
- REEP5 (receptor accessory protein 5)
- SSTR3 (somatostatin receptor 3)
- SLC38A7 (solute carrier family 38 member 7)
- POLR3F (RNA polymerase III subunit F)
- AZGP1P1 (AZGP1 pseudogene 1)
